RPS6KA1 knockdown 96h A549
Homo sapiens, Enrichr library L1000 Kinase and GPCR Perturbations

Set type: genes differentially expressed after knockdown, knockout, mutation or overexpression of the named gene
Resource: https://clue.io/

Up-regulated or higher (300):
ABCC9, ABHD6, ADAM18, ADAMTS20, ADCY9, ADCYAP1R1, ADRA1D, ADRB1, AGAP2, ALDOC, ALMS1, ALX3, ANKRD34C, ANXA10, APBB1IP, APC2, ARSD, ASB1, ASB4, ASMT, ASMTL-AS1, ATP2B3, ATP8B3, AVP, AVPR1A,
AVPR1B, BMP8B, BTC, BTF3, BTN2A3P, C1orf54, C3orf36, C5AR2, CABP2, CACNA1E, CACNA1G, CACNB1, CACNG3, CAMK1G, CARD9, CCAR2, CCDC71, CD248, CDH7, CDH8, CDH9, CDKL1, CFAP410, CHAT, CHRNA4,
CHRND, CLDN11, CNGB3, CNKSR2, CNOT4, COPE, CPLANE2, CPNE6, CRHR2, CRX, CSF2, CST2, CYP2A7P1, CYP2R1, CYP2U1, DKFZP547G183, DLEC1, DLG1, DLGAP1, DLGAP2, DMPK, DNASE1L2, DRC11, DRD1, DRICH1,
DYNC2I1, E2F2, EML2, ERC2-IT1, ETV2, ETV3, F11, FAM224A, FCAR, FGF22, FGF8, FLJ13224, FOXB1, FOXH1, FRMPD4, FSCN2, FUT9, FYN, GABRG2, GAD2, GAPDH, GEMIN8, GIPR, GJA9, GLP1R,
GNAO1, GNAT1, GOLGA6A, GPR162, GPR45, GPR50, GPR85, GPX5, GRIA3, GSN-AS1, H1-5, H2AC15, H2BC15, H2BC3, H3C6, H4C1, H4C13, H4C7, H6PD, HCRTR1, HEXA-AS1, HFE, HIC2, HNF4A, HNRNPC,
HOXB8, HOXD13, HOXD9, HP, HRH4, HS3ST3B1, IDUA, IFT54, IGHG1, IL36R, IQSEC3, IRGC, KCNJ4, KCNV1, KIF25-AS1, KIR3DX1, KISS1, KLF17P1, KSR1, LARP7, LILRB3, LIM2, LLGL1, LOC100130331, LOC100130354,
LOC100507164, LOC400084, LPCAT4, MACROH2A1, MAG, MAGEB3, MAGEB4, MAGEL2, MAGIX, MAL, MAN1A2, MAPK4, MAPK8IP1, MAPRE3, MATN1, MC3R, MED25, MGAT3, MGC12488, MIP, MLNR, MTRF1L, MYO15A, MYO7B, NECTIN1,
NEUROG3, NKX2-5, NOP14-AS1, NPY2R, NPY6RP, NR2E1, NR2E3, NRG2, NRSN2, NSUN7, NTN3, NTSR2, OMG, ONECUT1, OPRD1, OR2H2, OR6A2, OSBPL2, PAX3, PAX7, PCDH11Y, PCDHA2, PCDHB17P, PCDHGB6, PDX1,
PDZD7, PEX5L, PHEX, PHKG2, PITX3, PIWIL2, PLEKHH3, PNMT, PNO1, POU3F3, PPARA, PPY2P, PRDM16, PRKN, PRMT8, PRO2964, PRY, PSG1, PSG3, PSG6, PSG7, PTCH2, PTENP1, QTGAL, RAB33A,
RAB40A, RAB40C, RASGRF1, RAX, REN, RFC1, RFPL1S, RGR, RIBC2, RNF122, RNF32, RPL13, RPL3, RPS15, RPS6, RPS6KA6, S1PR5, SAP30BP, SARDH, SCN2B, SCN5A, SCRN3, SEC14L4, SGCD, SIRT5,
SLC13A4, SLC16A8, SLC17A2, SLC18A3, SLC25A30, SLC2A4, SLC38A3, SLC4A5, SLC52A1, SLC5A7, SLC6A9, SLITRK2, SMG7-AS1, SNX15, SOX17, SP3P, SYT5, TBC1D29P, TBX6, TECTA, TGFB2, THRA, TIMP1, TMEM177, TNNI3K,
TP53I11, TRMT9B, TRPC7, TXNIP, UBQLN4, UBXN7, UNC13A, VENTXP1, VN1R1, VSX1, WDR45B, WNT2B, XCR1, YIPF4, ZBTB7A, ZFPL1, ZNF174, ZNF205-AS1, ZNF214, ZNF287, ZNF343, ZNF770, ZNF771, ZNRF4, ZXDB

Down-regulated or lower (300):
ABCD1, ABI2, ABRAXAS2, ACSM1, ACTL7B, AFG2B, AGFG1, AGO1, AKAP5, ALKBH1, ANTXR1, API5, APTX, ARF6, ARMC8, ASTE1, ATG13, BBS7, BIRC5, BLVRA, BORCS8, BTG4, BTK, BTN1A1, C1orf159,
C1orf50, CA5A, CAPZB, CASP6, CBFB, CCDC28B, CCHCR1, CCIN, CCSER2, CD37, CD68, CDC25A, CDCA8, CDHR2, CDV3, CELSR3, CENPO, CEP170B, CEP72, CFL1, CHML, CHMP5, CIAPIN1, CIC, CIZ1,
CNNM3, CNOT9, CPS1-IT1, CRCP, CSNK1G1, CST8, CTDP1, CTRL, CTSL, CYREN, CYTH1, DCAF11, DCAF15, DDX28, DDX31, DDX4, DENND3, DGCR5, DHX58, DNAJC9, DNM2, DNPEP, DYRK1A, EDAR, EDN2,
EEF1A1, EEF1G, EFCAB11, EIF4G2, EIF5B, ELF3, ENG, ETV6, EXOG, EZH1, FAM66D, FAM76A, FANCC, FASTKD4, FBXL2, FBXL8, FCGR1A, FEN1, FGF18, FGF2, FLOT2, FNDC11, FOXE3, FRS3, G6PD,
GBA1LP, GHR, GINS3, GLE1, GLP2R, GLRX3, GPN1, GPR20, GRAMD4, GSTCD, GTF2E1, GTF3C2, GTF3C4, H2AC14, H2AP, H2BC10, H2BC9, HMCES, HSPB1, HTR1A, HTR4, IFNA21, IL16, IL23A, INAVA,
INPP5D, INSL6, INTS14, ITGAE, KARS1, KBTBD4, KCNA4, KCNAB3, KDM4D, KLF5, KLHL28, LEF1, LENEP, LEPROTL1, LINC01711, LMO1, LOC254896, LOC647070, LOC730227, LYPLA2, MANBA, MAP2K6, MDC1, MED15, MED18,
MED31, MEX3D, MGMT, MPP2, MPP3, MTG1, MTMR12, MTMR14, N4BP2L2-IT2, NAA35, NAP1L4, NCKAP1L, NDUFAF7, NFX1, NOCT, NPHS1, NRF1, NT5DC2, NUDT7, NUP214, OAZ3, OCLM, OPRL1, OR1F1, OR1F2P,
OR7E156P, OSBPL10, OTUD7B, PACS2, PCBP3, PCDHB3, PCYOX1, PFKM, PFN1, PIK3CD, PITX2, PKP3, PLCB2, PLCG1, PLIN2, PNMA2, POGLUT1, POLDIP3, PPARD, PRKAR2A, PRORP, PRR3, PSMB6, PSMC1, PSMC3IP,
PUM2, QPCTL, R3HDM1, RBM12, RBM4B, RERE, RETREG2, RFC5, RGS11, RNF31, RNF38, RPL24, RPL30, RPL37, RPS4X, RPS6KA1, RRH, SASH3, SCLY, SCN7A, SCNN1G, SEC24C, SETD4, SETDB1, SH3BP1,
SH3TC1, SIGLEC8, SLC35E3, SLC35F5, SLC5A5, SLC6A16, SLC8A1, SLC9A1, SLC9A7, SMARCB1, SMARCD1, SMG6, SMG7, SMURF1, SOCS3, SOX30, SPATA31C2, SPECC1L, SPHK1, SPIB, SPRING1, SPTBN5, SSX3, STAMBPL1, STAT2,
STK16, STOML2, STUB1, STYXL1, SUPT20H, SUPT6H, SUZ12, SZRD1, SZT2, TADA2A, TADA3, TAPBP, TBC1D13, TEX13A, THAP10, THOC5, TIA1, TINF2, TMSB10, TNK1, TOP3A, TOP3B, TOR1A, TP53AIP1, TRAF2,
TRAFD1, TRAIP, TRAK2, TRGV5, TRIB3, TRIM14, TRIM3, TRPM2, TTBK2, TUBA3C, TULP2, UBA7, UNC13B, VAV2, WDR73, YIPF1, ZBTB14, ZDHHC6, ZKSCAN3, ZNF142, ZNF197, ZNF335, ZNF710, ZNF821, ZSCAN32
